Shigella flexneri_mouse_intestinal tissues_GDS3392_microbe:39
Mus musculus, Enrichr library Microbe Perturbations from GEO

Study: GDS3392
Set type: genes differentially expressed after infection
Resource: http://www.ncbi.nlm.nih.gov/geo/

Up-regulated or higher (265):
Tmbim1, Id1, Itprid2, Dusp1, Gadd45g, Hbb-b1, Ctsz, Sptlc2, Anxa2, Spink4, Iigp1, Ifi202b, Xbp1, Ckmt1, Cstb, Tes, Cdkn2d, Reg3g, Misp, Plscr1, Serpinb6a, Rap1b, Rpl37rt, Areg, Gm5526,
Ifrd1, Rchy1, Plin2, Dusp14, Ly6a, Atrip, Dusp16, Bcar3, Ier3, Cldn7, Cebpb, Rsad2, S100a11, Spink1, Ets2, Tgtp1, Sgpp1, Slc7a9, Ifit2, Ifih1, Lgals3, Ctsh, Ifitm1, Gpx3, Ptp4a1,
Neat1, Oasl1, Arpc1b, Rplp1, Rpl41, Fcgbp, Igsf5, Defa24, Pgk1, Rela, Fuca1, Prr13, Hexa, Ace2, Amn, Tbrg1, Btg1, Ifit1, Folr1, H2-K1, Lcn2, Ceacam1, Rps14, Slc25a25, Cdh1,
Apoa4, Lgmn, Elf3, Hif1a, Eif1, Emp1, S100a10, Card14, Slpi, Ppp1r15a, Pnrc1, Cndp2, Gm10269, D17H6S56E-5, Erdr1x, Clic1, Eif5a, Gm13363, Icam1, Ier2, Nfkbia, Slc25a28, Krt18, Cd14, Gm9790,
Mt2, Trim15, Eif6, Slfn4, Apoc3, Trf, Lrp10, Rplp2, Capns1, Azin1, Tm4sf20, Sqstm1, Fth1, Cdh17, Tmem140, Mptx1, B4galt6, Rab30, Epcam, Rhob, Dmbt1, Efhd2, Slfn2, Igtp, Eps8l3,
Krt20, Casp8, Klf6, Parp14, 1200015M12Rik, Atp6v0c, 3930401B19Rik, Irf7, AW112010, Cmas, Ywhah, Ldha, Rnf186, Fam162a, Dusp6, Smagp, Sprr2a1, Prap1, Tmsb10, Tnip1, Egr1, Cd47, Ctsa, Hs3st1, Serpina3g,
Phlda1, Birc3, Serpinb1a, Apoc2, Rasd1, Fos, Krt8, Hba-a2, Stom, Ripk3, Cldn4, Creb3l3, Cxcl16, Ddx3x, H6pd, Tnfrsf12a, Ftl2-ps, Tinagl1, Muc17, Ccnl1, Rps15, Gch1, Golm1, Rcan1, Errfi1,
Mt1, Tifa, Gpx2, Vamp8, Litaf, Saa3, Pfkfb3, Socs3, Usp18, Fuca2, Pim3, Ifi47, Slc37a1, Ifitm2, Gbp2b, 2010003K11Rik, Spats2l, Morf4l2, Isg15, Slc35b3, Tmcc3, Pdlim2, Odc1, Klf5, Zfp36,
Lratd1, Ubald2, Nfkbiz, Hk2, BC094435, Pmaip1, Ubc, Rnh1, Slco2a1, St3gal1, Lgals4, Fcgrt, Ccl20, Ctsl, Muc13, Bcl3, Ptp4a2, Nts, Lypd8, BC031181, Cd55, Tff3, 1200016E24RIK, Atf3, Slc2a1,
Tnfrsf1a, Apoa1, Sprr2a2, Stk17b, Picalm, Ccl2, Casp4, Cxcl11, E430024C06RIK, Rpl28, Reg3b, Cish, Ifi205, Lmo7, Clic4, Meltf, Cxcl10, Cdkn1a, Actg1, Pik3c2a, Sprr1a, Oas1a, Cxcl1, Ndrg1, Apoa2,
Tmsb4x, Krt19, Rpl34, Il1b, Slc28a2, Irgm1, Ifitm3, S100a1, Myl6, Sat1, Mmp13, Glb1, Noct, Parp9, C3

Down-regulated or lower (335):
Rab5if, 1810009J06Rik, Stmp1, Prss3b, Morf4l1-ps1, Abcg5, Abcg8, Abhd1, Acaa2, Acadm, Acat1, Aco2, Acsl5, Actb, Actr2, Ada, Adamdec1, Adh1, Adipor2, Ak2, Akr1c12, Akr1c13, Aldob, Amy2a4, Aoc1,
Ap3s1, Apob, Aprt, Arf1, Arf4, Arpc2, Atl2, Atp1b1, Atp5f1a, Atp5f1b, Atp5f1c, Atp5f1d, Atp5mc1, Atp5mc3, Atp5me, Atp5mf, Atp5pd, Atp5pf, Bbox1, Bdh1, Bpnt1, Calm1, Calml4, Capn15, Casp6,
Cat, Cbr1, Cdc50b, Cdr2, Cel, Cela2a, Cela3b, Cfi, Cgref1, Chchd2, Cideb, Clec2h, Clint1, Clps, Clrn3, Cmpk1, Copa, Cox17, Cox5a, Cox6a1, Cox6b1, Cox6c, Cox7a2, Coxfa4, Cpa1,
Cpa2, Cpb1, Cps1, Crot, Csf1r, Ctrb1, Ctrl, Ctss, Cyb5a, Cyp2c65, Dazap2, Dbi, Dgat1, Dhrs1, Dnaja1, Dynlt1a, Ech1, Eci2, Eif4a2, Epb41l3, Eppk1, Ero1a, Esd, Etfa, Etfdh,
Fabp1, Fbp1, Fbp2, Fbxo25, Fh1, Fmo5, Ftl1, G6pc1, Gapdh, Gclm, Ggh, Gipc2, Gjb2, Glrx, Rps18-ps6, Gm10268, Gm10335, Gm10709, Gm12191, Gm12481, Gm13430, Ubb-ps, GM20253, Gm2710, Gm3150,
Ncoa4-ps, Gm8615, Gna11, Gng5, Gnpda1, Gstm5, Gucd1, H1f2, H19, H2-T23, H2az1, H2az2, H2bc13, H3f3a, Hadh, Hadhb, Hexb, Hint1, H2ac23, Hmgcl, Hnf4a, Hnrnpab, Hsd17b11, Hspa5, Idh1,
Il10rb, Irf6, Itm2b, Ivns1abp, Jtb, Kdelr2, Lad1, Laptm4a, Leap2, Lgals2, LOC100044627, LOC100503055, LOC100503721, LOC100504949, Mdh1, Mdh2, Mep1a, Mep1b, Mertk, Mgst1, Micos10, Mogat2, Mpp1, Mrfap1, Ms4a10,
MARC2, Mxi1, Myo5b, Naga, Ndufa1, Ndufa13, Ndufa3, Ndufa8, Ndufb11, Ndufb5, Ndufc2, Ndufs7, Ndufs8, Ndufv2, Ndufv3, Nipsnap3b, Nr0b2, Nr1h4, Oat, Oaz1, P4hb, Pank3, Papss1, Pck1, Pcyt1a,
Pdcd4, Pdk4, Pgrmc2, Phyh, Plac8, Plagl1, Plbd1, Plekhb2, Plekhf1, Plin3, Pnliprp1, Ppia, Ppib, Prss1, Prss2, Prss3, Try5, Psma4, Psma5, Ptgr1, Ptma, RAB1, Rab9, Rbbp7, Rbp2,
Reep6, Rmnd5a, Rnase1, Rnaset2a, Rnf181, Rp9, Rpl10, Rpl10a, Rpl11, Rpl13, Rpl13a, Rpl17-ps10, Rpl17-ps9, Rpl22l1, Rpl23, Rpl23a, Rpl24, Rpl27, Rpl27a, Rpl3, Rpl35a, Rpl36a, Rpl39, Rpl5, Rpl7a,
Rps11, Rps15a, Rps16-ps2, Rps17, Rps23, Rps26, Rps27a, Rps27rt, Rps28, Rps29, Rps3, Rps3a1, Rps4x, Rps6-ps4, Rps7, Rps8, Sar1b, Scp2, Sdha, Sdhb, Sdhd, Sec24d, Sec31a, Sectm1b, Sephs2,
Serinc3, Sgk1, Slc25a15, Slc25a20, Slc25a3, Slc25a36, Slc25a5, Slc26a3, Slc27a2, Slc2a2, Slc34a2, Slc37a4, Slc40a1, Slc46a3, Slc51a, Slc7a7, Smcp, Smim14, Smpdl3a, Snrnp27, Snx3, Sod1, Sucla2, Suclg1, Sult1b1,
Sult1d1, Sumo2, Sycn, Taldo1, Tbca, Tdrp, Tfec, Tfg, Tma7, Tmbim6, Tmed2, Tmed4, Tmem51, Tmt1b, Tpm4, Tpp1, Tpt1, Trav9d-3, Trim31, Tsc22d3, Tspan13, Tspan3, Ttr, Txn1, Txnip,
Uba52, Ugdh, Uqcrb, Uqcrc2, Uqcrfs1, Vkorc1, Vps28, Ybx1, Reg1, Zfand6
